C19Orf66 Broadly Escapes Viral-Induced GSE128866 1
Homo sapiens, Enrichr library RNAseq Automatic GEO Signatures Human

Study: GSE128866
Set type: genes differentially expressed between conditions of a GEO RNA-seq study

Up-regulated or higher (250):
GJA9, GATD1, COL7A1, ZFP3, ZNF506, AC011043.1, NPIPB7, ARMC12, INCA1, MCTP2, SIRT5, POU5F1, ZNF540, EPHX2, DUSP8P5, TMEM198B, SLC3A1, KCND1, UBA7, RP11-124D2.7, LRRC24, SYNE4, GLYAT, PDE2A, DNAJC15,
SAMD15, PPP1R3E, RP11-33O4.2, CIMAP1B, SPTBN5, RP11-155G14.5, CORO7-PAM16, RPS19P1, KCNC3, C2orf68, RHEX, FBXO43, TRIM73, RP11-555K12.1, ARR3, ADA2, PEX6, C15orf62, PLAC9, ZMYND10, CRYBG1, FAM184B, BOLL, ZNF793, ASIC1,
ABCA1, HSD17B1P1, ENPP5, ESYT3, ADCY5, VN1R82P, CA14, EPX, ACBD4, CSPG4P12, RP4-569D19.5, PTPN5, IL5, ACAP1, ZNF271P, PINLYP, MASP2, RP11-163E9.2, HERC2P8, ACP4, GAPDHS, NPR2, MAP4K2, RINL, WDR82P2,
LRRK1, EMC3-AS1, COL11A2, DNAJB13, TCHH, ADAM1B, TRAF3IP3, RP11-643G16.4, SGSM3, C10orf95, CTD-2514C3.1, RP3-403A15.5, RP11-574K11.31, LRTOMT, MTND1P23, VAMP1, HSD17B1, UOX, ELN, SSTR2, SPRYD4, UQCC5, DSTNP2, CCDC180, MTCO1P12,
MST1L, SYNM, HCG27, PEBP1P2, LCP1, RP11-455G16.1, GRAMD1B, SGPP2, CTAGE7P, IGFL4, MTCO3P12, FAM27E3, ZNF546, TTLL13, RSPH10B, RP11-1277A3.2, TYMP, BCL6B, XXBAC-BPG32J3.22, IL9RP3, TSSK3, VAMP2, MTRNR2L6, RHOF, RNF212B,
DYNAP, ANK1, CHRND, ALPK3, POU2F2, ZNF141, KRT17P7, ABHD12B, CCDC188, ITGB8, PARP15, SPSB2, HERC2P7, RP11-597D13.7, ZNF671, TRAPPC3L, MYOZ3, H2BC26, PRSS30P, TLCD3B, IHO1, TMC2, KCTD19, CYSLTR1, HTRA4,
LRRC74BNL, COX20, TPH1, CROCCP4, RPL9P29, MPZL2, ZNF852, DYNLT2, PNLIPRP1, TNFSF13, PTK2B, ZNF785, PPFIA4, ZNF19, CES4A, TAS1R1, RPL12P28, AGGF1P1, AC011841.1, MTND4P12, AC026150.6, NPM1P29, YJEFN3, ZNF169, RBM22P2,
ECM2, IYD, LECT2, RP11-562I5.1, CARD14, KCNK6, HOXD12, TSSK5P, U47924.6, AC004076.9, ESR2, HERC2P5, TIRAP, C3, CTD-2013N17.1, BCL2L2, RIPPLY2, RANBP3L, TCEANC2, SLC23A3, RP11-434D2.9, SYP, IL9R, RGS17, SIK1,
HYAL1, C5orf63, RNF43, ZNF397, NUDT17, WDR87, CHST6, ABHD14A-ACY1, MTCO1P40, GPR61, IPO5P1, RP11-83A24.1, TRIM22, ACOT11, TAGAP, ASIC4, KRT18P5, TRIM52, DUX4L50, DNASE1L1, MKRN2OS, MYCBPAP, ZNF594, AGGF1P2, H4C15,
GDF9, TSSK4, ERBB3, SLC2A11, RP11-216L13.21, REXO1L1P, HEPACAM2, AC011043.2, SPOCK2, TMEM38A, MSH5-SAPCD1, RIPOR3, NHLH1, ZBTB26, LST1, RPS6KL1, AKR1C3, AXL, IL40, THA1P, PRPH2, C1QTNF6, SERBP1P3, LY6K, STAG3L1

Down-regulated or lower (250):
NR1D2, MAP1LC3B, SAE1, GTSE1, TOMM22, VEZT, SARNP, RPF1, PDIA4, ARL2BP, RP11-343C2.11, DEPDC1B, TBCA, PROSER2, MYL12B, TMED7, ZUP1, GUSBP3, SP3, RP11-1415C14.3, TDG, SELENOK, PTMA, DBF4, C5orf22,
EIF1, EID1, CCZ1, UBL3, SH3GL3, ALKBH1, TRMT6, CDKN3, GMNN, TXNDC9, COPS3, CNST, PPM1B, PGBD3, POLR2I, ATL2, LDHB, ARPC2, CWC15, STAU1, EIPR1, CENPA, BTF3, UQCRB, DOLPP1,
GARS1, RAB9A, SMIM26, RGPD6, MMADHC, CDC73, KRT10, LSM3, TMED2, DR1, NEDD8, GALNT1, PPA2, YTHDF3, PTTG1, GNG12, TMEM33, DEPDC1, EIF5A, COA6, HAT1, CEP57L1, SMIM15, AP1AR, MDFIC,
POC5, DIABLO, TPX2, PIGY, UBQLN1, PSMD10, SSR3, MARCHF5, ERP44, AC104534.3, CSNK1G3, STMP1, SLC3A2, BACH1, G3BP2, IMPA1, YPEL5, CDK7, GGH, HNRNPA3P6, PSMB3, GALNT13, AURKA, TRAM1, BLOC1S5-TXNDC5,
STARD7, TFB2M, EEF1A1, CDC26, GNG10, SHOC2, C5orf15, LAPTM4B, RPL3P4, RP4-756H11.5, OSTF1, CWC27, TOMM7, CDC42, NCAPG, CETN3, PBK, UBE2C, KMT5B, THUMPD2, SLC7A1, NRAS, TOMM6, UBB, LIN52,
MDH1, SLC25A38, RPL6, TRUB1, HS2ST1, CAPZB, SSBP1, YY1AP1, SPIN1, SURF4, SPRED2, SDF2L1, TMEM268, MNAT1, ARF1, WBP11, MRPL51, CKS1B, RPS20, EBPL, ACTG1, SLC7A11, RP11-490H24.5, GORASP2, ADIPOR2,
SLC7A5, COPS8, UBE2SP1, MTIF3, TSPAN13, RIPK2, MAPRE1, CAAP1, MOSPD1, CRYGD, RAB5A, ING3, CDC25C, MRFAP1, DCUN1D1, VAMP7, ZNF644, CAB39, NIPA2, GLO1, GTF2F2, HERPUD1, RPL36A-HNRNPH2, CTNNAL1, TMX4,
PDIA6, SLC6A9, STRAP, NEDD8-MDP1, GOT1, ARHGAP18, DNAJC5, MED10, UGP2, RP11-437B10.1, CCNB1IP1, PHF5A, AC125232.1, ASNSP1, BUD31, ATXN10, MORN2, INTS13, CLIC4, NBN, DCPH1, LIN7C, NDUFA8, BIRC5, PARK7,
HSPA5, UBE2J2, SBDS, SOD1, CMC4, SDC2, ALG5, CHAC1, ASNS, ZFAND2A, PPP6C, RP11-475C16.1, UCHL3, RAB1A, UBE2F, OSTC, RP11-529K1.3, ATF3, DESI2, RP11-438J1.1, HNRNPA0, ASNSD1, TMED10, COPE, PAFAH1B2,
ACSL3, CFAP20, AL109923.1, YWHAB, RPAP3, LRRC75A, UBE2E3, RPL9P8, GPX4, NCK2, PPP1CB, DCUN1D5, H3P6, SUMO1, COP1, CTH, CDK2AP1, METTL25, AGA, SGMS1, ZNF146, RPL31, JPT1, TTC27, SEC11C
